CLMP
Homo sapiens, Enrichr library LINCS L1000 CRISPR KO Consensus Sigs

Set type: genes differentially expressed after knockdown, knockout, mutation or overexpression of the named gene
Resource: https://maayanlab.cloud/sigcom-lincs/#/Download

Up-regulated or higher (245):
A2M ACAT2 ADAMTSL3 ADCY1 ADCY3 ADGRG6 AGR2 AHSP AKAP8 ALCAM ALDH1A2 AMIGO2 ANO1 ANXA6 AOC3 ARG2 ARNT2 ASAP1 ASPN ATP1B3 BCLAF1 BEX1 BRCA1 C7 CARMIL1
CCL19 CCN1 CCN2 CD52 CD93 CDC20 CDH3 CDS2 CES1 CHD4 CHD9 CHGB CIRBP CNN1 COL4A3 COL4A6 CPS1 CPT1A CSGALNACT1 CSNK2A1 CST3 CTNNAL1 CTSC CX3CL1 CXCL12
CYFIP2 CYP4B1 DHRS3 DHTKD1 DLK1 DPYSL3 ECPAS EDNRA EEF1A2 EIF4G1 EIF5B EPCAM ESD ESR1 ESRP2 ESYT1 ETS1 FADS1 FADS2 FAM120A FARP1 FASN FBP1 FGFR1 FILIP1L
FLNA FUBP1 GLG1 GNPTAB GOLGA8A GRB14 GREB1 GREM1 HELLS HERPUD1 HEY1 HGD HGSNAT HLA-DMB HLA-DPA1 HLA-DPB1 HLA-DQA1 HNRNPA1 HNRNPA3 HNRNPM HOXC6 HPD HS2ST1 HSP90B1 HYOU1
IARS2 ID1 IL27RA IMMT INSR IRF8 ISYNA1 ITPR3 JADE2 JPT2 KANK2 KCNJ16 KIF14 KMT2A KRT18 LAMP1 LIG1 LIMCH1 LONP2 LPP LRP5 LRRFIP1 LSM5 LXN MAT2A
MBNL1 MCF2L MGP MKNK2 MPO MSX1 MTMR11 MYBL2 MYH10 MYH11 MYO5C NACC2 NANS NASP NCAPH NCOA3 NDN NDNF NELL2 NFIB NID1 NINL NME4 NR2F2 NR4A1
NR4A2 NRGN NRP1 NUDT9 NUP93 OLFM1 OSBPL10 PACSIN3 PAN2 PBX1 PCSK1N PDE2A PDE8B PDIA3 PEG3 PIK3CD PLEKHA5 PLK1 PLN PNPLA6 PODXL POLG2 PON3 PRKACB PRKCB
PROM1 PSCA PSD3 PTBP1 PTGER3 PTGIS PTK2 QPCT RASSF2 RGS5 RNF130 RNF138 RPS4Y1 SCNN1A SEC62 SEC63 SERINC5 SERPINA1 SFPQ SFRP1 SLC19A2 SLC22A4 SLC23A2 SLC39A8 SLC47A1
SLC6A8 SMARCA1 SOBP SORBS2 SOX12 SOX2 SPAG5 SPARC SPOCK1 SRC STXBP2 SULT1A1 SYK TBC1D1 TBC1D9 TBL1X TCOF1 TFF1 TFPI2 TGFB1I1 TGM2 THOC2 TIA1 TMEM204 TMX4
TNS1 TRIM14 TSPAN13 TSPYL4 TSPYL5 UGT2B28 USP13 USP22 USP7 VCAN VWF WASHC4 WFDC2 WWP2 ZBED1 ZCCHC14 ZFHX3 ZMYND8 ZNF185 ZNF331

Down-regulated or lower (242):
SPRR1A, CA12, DEFB1, RGS2, CP, HILPDA, ADA, LRRC17, SPRY2, SLC1A3, ALDH7A1, FCGR3B, IL32, KLK10, ATP6V1F, BAMBI, VSIG4, ZIC1, CD58, SLC26A3, COLEC12, ZNF395, PTK2B, CRIPT, GLCE,
KRT10, CYB5A, EFNB2, PERP, GATA6, CORO2B, CLEC2B, SSX1, RALA, F2RL1, RCAN1, CHI3L1, FLG, GFAP, PI3, PTP4A3, ASNS, HPGDS, S100A9, POLR2J, PTX3, ATF3, ACLY, COMMD3, CPSF4,
CRCT1, TAGLN2, MORC4, CKM, KLHL41, POLR2J2, ASS1, PCOLCE2, TMEM14A, FIS1, ANGPT1, SSBP2, NOTCH1, SLN, EVI2A, SULT1C2, KLK8, NREP, GRB7, ACSL4, FPR1, CLEC3B, BBOX1, PSTPIP2, CYREN,
ADH5, CX3CR1, PDLIM1, KRT14, PCK1, TUBB2A, ADM, EREG, PTN, TFDP2, NPRL2, TBC1D31, P3H2, CTSD, KRT6A, TRIM29, GJA1, RNPS1, MYB, JUNB, TM4SF1, ALOX5, LGALS4, S100A14, RRAS,
CLIC5, PPIC, RNASE1, RELB, KLK11, SPON2, HTRA1, DUSP14, CXCL10, CD59, CXCL11, LOXL1, TGM1, SLPI, SOD2, ATP5MF, ERAP2, PLA2G2A, FST, CXCL3, AKR1B10, FOLR1, MYBPC1, RTN2, DCTN3,
CD69, SERPINB1, ADAMTS5, DEPP1, MYL1, KLK7, KLK5, DRC9, SFN, IFI6, SMYD3, CTSK, WDR41, TNFSF10, DSP, SPRR1B, TMEM147, FXYD3, TIMM22, GSTA4, TSPAN8, CLTB, MINDY3, CDKN2A, SERPINB2,
CXCL5, SLC25A16, KRT17, ADO, CRABP2, IFI44L, PDE4DIP, IL1RN, MCTP1, PHLDA2, SDHAF3, PGGHG, DSG3, AKR1C3, TDO2, LY96, EMP1, C1QTNF3, FEM1C, PPL, FABP5, NAMPT, AOC1, OLFML2A, CRYAB,
RP2, FOXD1, KLK6, PLK2, SH3BGR, TRAPPC6A, AK1, DOK5, CXCL8, TNFRSF12A, MPC2, LAD1, NUPR1, FGFR4, IKZF1, TNNT1, STC2, TSPAN7, KAZN, KRT23, IL1R2, SAR1B, GPR88, NECTIN3, DIRAS2,
ATP6V1E1, KLF4, IFITM2, IRF1, ALOX5AP, LOX, NRCAM, CCNG2, CALML3, CCL20, KRT6B, ITGAM, RHOBTB3, REXO2, TMEM45A, ARHGEF12, BMI1, BLVRB, TTN, LIN37, CEMIP, CEBPG, PTGS2, ITM2A, NAV3,
S100A8, HMOX1, CHRNA1, TPSB2, PTPN7, WT1, TNFAIP6, GADD45A, BEX3, KRT16, LYPD1, CHAC1, SCGB2A2, EMX2, TSPO, LMO4, ETHE1
